BRD-A12633378_Bicyclo[2.2.1]heptane-2-carboxylic acid (2,4,6-trimethyl-phenyl)-amide VU0448090-1_A375_6.0_h_10.0_um
Homo sapiens, Harmonizome dataset LINCS L1000 CMAP Signatures of Differentially Expressed Genes for Small Molecules

Set type: small molecule perturbation
Association: gene-small molecule associations by differential expression of gene following small molecule perturbation
Measurement: gene expression by L1000 assay

Increased expression (39):
- YWHAE (tyrosine 3-monooxygenase/tryptophan 5-monooxygenase activation protein epsilon)
- AHNAK2 (AHNAK nucleoprotein 2)
- CDKN1A (cyclin dependent kinase inhibitor 1A)
- KRT1 (keratin 1)
- GPI (glucose-6-phosphate isomerase)
- ACKR3 (atypical chemokine receptor 3)
- JUN (Jun proto-oncogene, AP-1 transcription factor subunit)
- ZFP36L1 (ZFP36 like 1 zinc finger CCCH-type)
- NDRG1 (N-myc downstream regulated 1)
- SLC2A1 (solute carrier family 2 member 1)
- WSB1 (WD repeat and SOCS box containing 1)
- SERPINB3 (serpin family B member 3)
- PFKFB3 (6-phosphofructo-2-kinase/fructose-2,6-biphosphatase 3)
- AQP3 (aquaporin 3 (Gill blood group))
- SLC6A8 (solute carrier family 6 member 8)
- VEGFA (vascular endothelial growth factor A)
- AUTS2 (activator of transcription and developmental regulator AUTS2)
- IGFBP2 (insulin like growth factor binding protein 2)
- GPM6B (glycoprotein M6B)
- SLC2A3 (solute carrier family 2 member 3)
- ADM (adrenomedullin)
- RALGDS (ral guanine nucleotide dissociation stimulator)
- 1060P11.3
- EGLN3 (egl-9 family hypoxia inducible factor 3)
- COXFA4L2 (cytochrome c oxidase hypoxia associated subunit FA4L2)
- KLF5 (KLF transcription factor 5)
- TMEM45A (transmembrane protein 45A)
- TPBG (trophoblast glycoprotein)
- CCL4 (C-C motif chemokine ligand 4)
- INAVA (innate immunity activator)
- PDLIM2 (PDZ and LIM domain 2)
- ALDOC (aldolase, fructose-bisphosphate C)
- STX1A (syntaxin 1A)
- SCGB1A1 (secretoglobin family 1A member 1)
- BNIP3 (BCL2 interacting protein 3)
- CALML5 (calmodulin like 5)
- TUBB2A (tubulin beta 2A class IIa)
- RTL8C (retrotransposon Gag like 8C)
- BNIP3L (BCL2 interacting protein 3 like)

Decreased expression (13):
CD200, DKK1, KANK1, KCNJ16, MID1, NQO1, RBP1, SERPINA1, SQOR, TGFBR2, THBS1, TIPARP, TM4SF1
